Organism: Homo sapiens
Source: Enrichr library Sciplex Drug Perturbation Signatures 2025
Set type: genes differentially expressed after treatment with a drug or compound
Resource: https://jaspar.elixir.no/

Up-regulated or higher (500):
ABCC3, ABCC4, ABCD3, ABCG1, ABHD17B, ABI1, ABL2, ABLIM1, ACAP2, ACBD3, ACYP2, ADAM17, ADAMTS10, AGO3, AHCYL2, AHI1, AKAP13, AKR1B1, AKT3, ALCAM, ANK3, ANKRD13C, APP, ARF4, ARFGAP3,
ARFGEF1, ARHGAP17, ARHGAP18, ARHGAP9, ARHGEF28, ARL4C, ARL5B, ARRB1, ATE1, ATOSA, ATP5F1E, AUTS2, BAG1, BBX, BCAS3, BDNF, BHLHE40, BICC1, BMERB1, BMP1, BMPR1B, BNIP3L, BPNT2, BRAF, BTF3L4,
C1D, CA12, CACNA1D, CADM2, CAMK1D, CAMK2N1, CAMKMT, CAPN2, CASK, CBFA2T2, CD109, CD55, CDC123, CDR2L, CEACAM1, CEP112, CEP85L, CEP95, CHD6, CHD9, CHGB, CLASP1, CNNM1, CNTN1, CNTNAP3,
COL4A4, COP1, COQ10B, CP, CPA6, CPEB2, CPEB4, CPNE1, CPPED1, CREBBP, CRTC3, CSNK1D, CTTNBP2NL, CUL3, CUX1, CYP24A1, CYSTM1, DCAF6, DCBLD1, DCBLD2, DDHD1, DDX17, DGKH, DHX32, DIAPH2,
DIP2B, DIP2C, DLGAP3, DNAAF9, DNAH14, DOCK4, DUSP5, DYM, DYNC2I1, ECD, ECE1, EDN1, EGFR, EGR1, EHBP1, EIF4G3, ELMO1, ELOVL6, ENOSF1, EPHX1, EPS8, ERC2, ERMP1, ERRFI1, ESRRA,
ETF1, ETV3, ETV5, EVI5, EXOC6B, F5, FAM107B, FAM13B, FAM222B, FBXL17, FBXL20, FBXO36, FBXW7, FCGBP, FER, FGA, FGG, FILIP1, FKBP14, FN1, FNDC3B, FOCAD, FOSB, FOSL1, FOSL2,
FRK, FRMD3, FRMD5, FSTL4, GABRB3, GARNL3, GATAD1, GCNT2, GDF15, GLG1, GLS2, GMCL1, GOLGA8B, GOLGB1, GOLPH3L, GPATCH2L, GPCPD1, GPRC5A, GRB10, GRN, HAGH, HAVCR1, HECTD1, HGD, HIBADH,
HIF1A, HIP1, HIPK2, HLA-E, HM13, HMGCS1, HSDL2, HSPA9, ID2, IDI1, IFT74, IFT81, INPP4B, IQCJ-SCHIP1, IRF2BPL, IRS1, IRS2, ITFG1, ITGAV, JARID2, KANK1, KCNQ5, KIAA0319L, KIAA1328, KIF1B,
KMT5B, LAMA5, LATS2, LDLR, LDLRAD4, LGSN, LIMA1, LIPH, LOC102724023, LONP2, LPIN2, LPP, LRMDA, LRP10, LRRFIP1, LRRFIP2, LTBP1, MAGI2, MAML3, MANBA, MAP3K1, MAP3K14, MAP7, MAPKAP1, MBTPS2,
MCU, MDM2, MEF2D, MGLL, MICAL3, MKLN1, MLXIP, MORF4L2, MTHFD1L, MTMR10, MTR, MUC5B, MYO1D, NBEA, NBR1, NCKAP1, NCKAP5, NCOA2, NDEL1, NDUFS4, NECTIN2, NEDD1, NFAT5, NHS, NLGN4Y,
NOSTRIN, NPEPPS, NPLOC4, NR4A1, NR4A3, NRG1, NRIP1, NSD3, NSMCE4A, NTN4, NUMB, ODR4, OGA, OPHN1, OSGIN2, P3H4, PABPC1, PACS1, PAPPA, PAQR5, PARN, PATJ, PAWR, PBX1, PCCA,
PCDHB16, PCLO, PCMTD1, PCNX1, PCNX2, PCSK5, PDE7B, PDK4, PDLIM5, PDXK, PEAK1, PER2, PFKFB3, PHC3, PHLPP1, PIGB, PIGT, PILRA, PKN2, PLAUR, PLCB1, PLCL2, PLEKHA5, PLEKHG2, PLOD2,
PLXNB2, PMEPA1, POC1B, PON2, PPARA, PPARG, PPFIA1, PPP2R3A, PPP6R2, PRAG1, PRKAR1B, PRKN, PROCR, PROS1, PSEN1, PSME4, PTDSS1, PTGR1, PTGS2, PTPN12, PTPRF, PTPRJ, PTPRK, PTPRM, PUM1,
RAB1A, RABAC1, RABGAP1, RALGAPA1, RALGAPA2, RALGPS1, RALGPS2, RALY, RAPH1, RARRES1, RBFOX3, RBM39, RBM47, RBM6, RCOR1, RHOBTB1, RHPN2, RIOK3, RMND5B, RNASEK, RND3, RNF13, RNF19A, RNF213, RNF217,
ROBO1, RORA, RPGRIP1L, RPL12, RPL32, RPS17, RPS18, RPS28, RPS3, RPS6, RPS6KA3, RSU1, SCCPDH, SDAD1, SEC24D, SEC31A, SEC62, SEMA3C, SETX, SEZ6L2, SFMBT2, SFT2D2, SGMS1, SH2B1, SH3D19,
SHANK2, SHLD2, SHTN1, SLC12A2, SLC20A1, SLC22A3, SLC2A13, SLC2A3, SLC30A5, SLC30A9, SLC35D4, SLC35F3, SLC38A1, SLC39A11, SLC44A1, SLC4A7, SLC7A11, SLC9A7, SLCO3A1, SMAD2, SMAD3, SMC6, SMOC1, SNAP25, SNX9,
SOS2, SOX4, SPAG9, SPATA7, SPECC1, SPG11, SPINT2, SPOPL, SPPL2A, SPRED2, SPSB1, SQSTM1, SRFBP1, ST6GAL2, STARD13, STOM, STT3B, SUGP2, SYAP1, SYNE1, SYNE2, SYNJ2, SYT1, SYT17, TAC4,
TACC1, TANC2, TBC1D8, TBCK, TCAF1, TCF25, TECPR2, TFPI, TGFB2, TGFBI, TGIF1, THSD7A, TIPARP, TLK2, TLL1, TM4SF20, TMEM131, TMEM156, TMF1, TMOD3, TMTC2, TNFRSF10B, TNFRSF21, TNFSF15, TNS3,
TNS4, TP63, TPM1, TPM4, TPRG1, TRAK1, TRAM1, TRPC1, TSPAN14, TTC19, TTC28, TTC3, TTC6, TULP3, TUT7, UACA, UBAP1, UBE2H, UGGT1, UNC13B, USP15, USP36, USP53, UTRN, UTY,
UVRAG, VEZT, VPS35L, WASHC5, WDFY3, WDR44, WSB1, XPO6, XPR1, YBX3, YWHAG, YWHAZ, ZBTB1, ZBTB20, ZBTB4, ZBTB7A, ZFR, ZKSCAN1, ZMYND11, ZNF212, ZNF565, ZNF609, ZNF782, ZNF827, ZSWIM5

Down-regulated or lower (499):
SNTB2, COX6B1, GTF2F2, RAB10, PLIN4, HSP90AB1, BDP1, SRBD1, NSD1, IP6K1, MYBBP1A, SYNGR2, PKM, NCOR1, SETD5, KRT8, LARGE1, GPR39, MCM4, HNRNPLL, TRIM28, ZNRF3, SLX4IP, SEMA4B, TLN1,
EZH2, TNRC18, CCT3, PRIM2, STK32B, BRI3BP, ABTB2, EXT1, FAM135A, TUBA1B, USP32, CLASP2, ADGRE5, SNRPB, SBF2, RAPGEF1, ATG4B, AGFG1, RPS5, DTL, AEBP2, PTGES3, NFIB, ARHGAP11A, PDE4D,
TAF15, CAAP1, RPL23A, PIK3C2A, USP3, SCFD1, CHCHD3, MUSK, RPLP1, ANXA1, VDAC2, ADAM10, HDLBP, EIF5AL1, EIF5, FTL, FBXW11, DIDO1, RGS3, RSRC1, PTGES2, KIFC3, AVEN, FBL, COX5B,
TBL1XR1, SETD2, TRAP1, AGR2, KHSRP, ATP2B1, GCLM, SLIT3, TM4SF1, ATAD2, SPTBN1, LRIF1, CRADD, TUBB, SET, SLC1A5, SLC25A2, GOLGA4, POTEF, HSP90AA1, MEIS2, ACLY, IQGAP1, GPX2, PACSIN2,
AURKA, TIMELESS, PDE4B, TPI1, FLNB, ABCC2, ANLN, KRT81, XPO1, TOPBP1, WNK1, CLSTN1, UBE2R2, PA2G4, ANXA2, GSPT1, MYO1E, NCOA3, RSL1D1, PSMF1, NEIL3, VKORC1, REPS1, GBE1, RPS7,
UBE2E3, DENND5B, DHDDS, HNRNPU, TMSB10, PRPF6, CCDC57, ZFAND3, ASPM, BCL11B, VMP1, POU2F1, MYCBP2, SMURF1, EML4, AFG2A, CEP152, RNF111, SMYD3, PPP1R9A, VIM, WDR62, FARP1, MPHOSPH9, HJURP,
GPHN, KIF14, WWOX, CLIP1, PCYOX1, EIF3K, SMC4, MKI67, ARHGAP26, BLTP2, INO80, TBL1X, URI1, AGAP1, BRD4, MSH2, TRPM7, LARP1, S100A6, CSNK2A2, PRC1, DSTN, ARHGDIA, ACTN4, UBE2G1,
IGBP1, NONO, TOR1AIP2, ST8SIA4, ANP32A, YWHAE, CPNE4, ATAD5, NOP58, PDE8A, KMT2A, MB21D2, BRCA1, POLK, NCAPD2, NRF1, PDIA4, FAF1, PNPT1, POGZ, FTO, LATS1, HDAC8, BAZ1A, FOXO3,
ELP4, NBAS, KIF4A, AKR1C3, R3HDM1, ARHGAP35, SINHCAF, CAMSAP1, TMEM181, NUFIP2, PDPR, PLPP2, HSPA4, SLC25A13, UBE2E1, VCP, TOP2A, CCT7, GPC6, CMIP, FGD4, NCAPD3, KIF18B, KPNB1, NHSL1,
TMPO, TMCC1, LRP6, CAP1, ZBTB38, KDM5A, EPRS1, PFN1, RPL8, ATRN, TNPO1, UBE3C, BTBD1, KYNU, TOMM40, ERC1, NEO1, YIPF6, RARS1, PUM2, UBL4A, DARS1, DTNB, PRPF8, THRAP3,
ZNF367, OGFOD3, MTDH, USP8, DHX9, GCLC, E2F3, EXOC6, HP1BP3, NCOR2, MELK, STXBP5, GATAD2B, MGST1, TMBIM6, RPTOR, RNGTT, MYO18A, BRCA2, ELF2, MTUS1, MSI2, EIF3A, PSMD5, AFF1,
ZC3H13, ARMH3, NRP1, ZNF251, USP22, TIMCC, POLR1A, LTAP1, DDX52, MTCL2, PDIA6, MYLK, BSG, SMC5, CREB1, FOXK1, APRT, FADS2, CENPP, DHX36, ATP2A2, INTS7, KANSL1, FTH1, HACD3,
COMMD1, KIF22, SEPTIN9, DCAKD, KRT7, CARHSP1, SIPA1L3, EGLN1, MYO19, GDI2, SMAD6, NDE1, UBR5, FLNA, LRP8, HAUS6, GDNF, PMS1, TGOLN2, ENO1, SERINC5, LRP1B, AKAP12, MPG, ALDH1A1,
IGSF11, MRPS35, DEGS1, HSPD1, SPATS2, SLC3A2, DIAPH3, RAD52, NUP107, TBC1D5, QSER1, RARB, SIN3A, GINS1, WTAP, DPP8, CCND1, ANXA4, RPL39, AHNAK, CEP290, GLIS3, CNOT4, ANAPC11, SNRPA,
ANP32B, ZMYM2, ERCC6L2, NCAPG2, PKP4, ATP8B1, GIT2, SF3B3, LOC112694756, WWC1, PSMD8, LDHB, CDC42SE2, HECW1, MAP1B, VGLL4, RAD51B, NKAIN3, MYBL2, NUCKS1, CENPF, RBPMS, RFWD3, DIAPH1, PRRC2C,
PARD3, RBM26, PHGDH, ZDHHC17, ARID2, PRR11, TP53, STIP1, INTS6, KIF5B, NAMPT, ARID1B, PPM1B, EFR3B, ARHGAP5, TENT4A, SEPTIN6, PTMS, FUT8, SLC41A2, ATXN10, ZNF644, DNAJB14, GSK3B, BUB1,
PTBP2, CALD1, AARS1, ANKRD11, CLTC, TCF7L2, AK1, SUCLG2, BCAP31, RNF149, VPS29, MED13, MACF1, TKT, PBX3, CCNY, MLLT3, ZEB1, CYP4F11, LANCL1, GAPDH, DHRS3, ABCC1, EIF1AX, HSP90B1,
TMEM120B, ZBTB35, IGF2BP3, TPX2, PCED1B, NF1, PALLD, ARHGAP21, BAZ1B, SRPK1, STRN, DNAAF5, CAV1, LIMD1, TBCD, MRTFA, LRIG1, PRKDC, NUP153, SEC11A, WDR43, MPRIP, TLK1, ANKS3, STMN1,
MAPK1IP1L, PHACTR4, ANKRD17, FANCA, MARCHF6, RBL1, COX8A, P4HB, AURKB, CSE1L, PRDX1, TMEM245, CDC27, HSPG2, CEACAM6, AKR1B10, SH3RF1, RASSF8, CMSS1, UBE2N, THADA, KRT18, CELF1, SMIM44, MYADM,
TCF12, TPR, MZT2A, BRIP1, ASPH, ALDH3A1, GNPDA1, MYO5A, SLTM, SLC31A1, CHD7, PLEC, RPH3AL, MBNL1, OLA1, LMAN2, FBXL5, KPNA6, IDE, ZMYND8, CDKL5, DBF4B, KDM6A, METTL16

Gene set: A549 TOZASERTIB 10NM 72H
